Perturbed factor: SMARCA1 (DataSet_03_468)
Species: Homo sapiens
Database: KnockTF
Method: differential expression after knockdown or knockout of a transcription factor or cofactor; direction is not given

Most changed genes, in the source's order (500):
FAM157A, POLR2J3, CSNK2B, AGAP6, PFDN5, SKP1, MAS1, PCK1, MORN3, FN3K, BTN1A1, MIR590, MIR3176, C1orf74, SYCE1L, ABCB6, SNORD69, NDUFV2, DCX, TSIX, WNT7B, SNX15, CYP2D6, EGF, GTF2IRD2,
RDH8, MST1P2, TGM1, SNORD4A, SLC25A41, ZGLP1, BMS1P4, DHPS, STX1B, LYZ, PYY2, SNORD19, XIST, TNFRSF13C, NPFF, GOLGA6A, FTCD, SMARCA1, DCST2, SNORD11, MEST, CEACAM22P, IL11, MAGEA3, NPEPL1,
CXCR1, SLCO1A2, FOXE3, SNORA7B, CTNND2, MIR3185, TTLL3, MIR17HG, JMJD7-PLA2G4B, ADM2, RPL36A, LTC4S, MEP1A, SLC6A4, SLC2A5, NOL12, CCDC78, LAPTM5, HCRTR1, LRRC7, TAGLN3, IL15, RPS2P32, PILRA, TMEM139,
VWA5A, GNRH2, AMH, MSH5, AMY2B, IL11RA, ADAMTS14, CDK5RAP3, SCML4, RDH5, GSPT2, NDUFA7, ANKLE1, PLP1, ITIH4, ASB5, C1QTNF3, PSMA2, SLC24A2, KLRD1, TMEM119, RGS11, TBX4, GPR4, MAGEB6,
CFP, MKI67, NOXA1, HDAC10, TNN, SNORA72, ALLC, ZNF439, MIR186, MAPK15, ANKHD1, SPAG17, PLB1, SPON2, KIAA0408, AEBP1, WNT16, NPR2, ENTPD8, DRD4, CDH15, TUBB3, VN1R1, TUBB1, P2RY4,
FOXQ1, CYP3A4, PXDNL, SNORA65, LRTM2, SNORD59A, U2AF1, ECT2L, DRD2, SERPINC1, ARPC1A, DDX47, SOX11, PSMB9, NDST2, CNTN5, PAPLN, C15orf62, BEST2, CHKB, F8A3, SCNN1D, GPR135, GALT, SULT1C2,
MYO15A, KCNH4, TTYH1, SH3GL1P1, HAUS7, ALS2CL, ZNF713, PAQR6, EFHB, SLC26A4, DBX2, ANKRD23, SNORD99, SNORA66, MIR3682, C2orf66, RPS10, DCDC2B, DUSP23, ATP6V1B1, KCNH8, HCLS1, PROM1, SNORA47, HLA-DRA,
EYS, FGF17, DNTT, TPH1, PCDH8, CARD14, GGN, LGALS4, CLDND2, ARHGAP6, LANCL3, NEIL1, TMPRSS5, PDIA2, HSF4, VARS2, ARHGAP8, GOLGA8B, CRYGS, FKBP11, EBLN2, FSIP2, WNK4, G0S2, NR2E1,
PTPRZ1, PTTG3P, SAA2, CLEC18B, CNTD1, HERC2P2, RNASEH2A, PABPC1L, GIPR, INO80B, NPR3, PIWIL2, DPY19L2, CROCCP3, IDI2, TPM2, CBLN3, NAALAD2, MDM4, AKR7A3, UBL4B, MPP4, SP100, NPY5R, LIX1,
KCNIP1, C6orf141, PILRB, STMN4, SCARA5, SPMIP6, SLC39A12, LUZP2, HTR2A, MLNR, HSP90AB4P, FBXO15, CAPS, SRPX2, AGAP9, KRTCAP2, YJEFN3, CCKBR, UNC5CL, COL17A1, CATSPER2, COL27A1, GFAP, SPARCL1, KCNJ2,
KCNMB3, IL22RA1, SAG, PDE1C, PGM5P2, ECM2, ALDH3B1, RHEBL1, DLEU7, DNAI2, MADCAM1, LIME1, SDHAP3, MIR570, MIR3939, MYO7A, C9orf152, RNF207, SNORA71B, INE1, MAMDC4, ZNF587, SLCO6A1, CRB2, EME2,
SNORA33, AARSD1, CRB1, MAGED4, GNB3, TUB, CCNL2, PTGER3, CMPK2, CIMIP6, LRRN1, DNAH12, FAM47E, GTF2H4, LTB, CALCR, LRRN3, RNF133, DGKI, SVOPL, RNF183, DRGX, MYOZ1, ART1, GPHA2,
DSCAML1, SLC6A12, TAS2R20, GPD1, SLC39A5, DCN, ZAR1L, ST20, FES, HP, CHST5, DBIL5P, ZACN, GRP, GZMM, CACNA1A, ZNF600, DDT, KLHDC7B, DGKK, PCDH11X, NAIP, RASL11B, ELOVL3, PAM16,
CHRNA10, ELMO3, PIK3R5, GSDMB, CHD1L, CCDC150, SMPD3, LCT, SNORD101, RABAC1, ZNF804A, LCAT, TLCD2, STAG3L2, ECM1, ANKRD45, PTPRVP, GALNT14, MST1R, PKD2L2, C4B, STK31, GGTA1, MEIG1, HERC2P3,
KLHL10, SACK1E, ADORA2A, CA14, CDH11, TAX1BP3, POLN, MYH3, BACC1, CDK11A, DDN, CALML4, MTCP1, MIR4258, CELP, PLP2, L3MBTL1, COL4A3, TREX2, ANKHD1-EIF4EBP3, COL11A2, POLR2J4, MST1, KIFC2, GCNT4,
TCAM1P, NTRK2, BTG2, TAS1R3, ATAD3C, OLFML3, NGF, NPR1, LGR6, PFN4, GCKR, SNORD94, PLGLB2, SNORD89, EDAR, TTN, CIDEC, TRANK1, BTLA, DGKG, LRAT, SPATA9, NIPAL4, ARHGEF10, MIR3153,
WDFY4, NUDT9P1, CYP2C8, HMX2, FAM111B, STOML3, KLHL33, CATSPERB, HS3ST6, SNORD104, HRH4, AQP4, ZNF763, B3GNT3, ZNF737, SSC5D, CHGB, DSCR8, MIAT, CACNA1I, ACE2, POF1B, TRPV1, CXCL12, PDGFB,
SNORD46, ACCS, RPL13P5, NIPSNAP3B, ATG9B, SPMIP8, HAS2, BCAN, DIRC3, BEX1, ECHDC2, PRORSD1P, TOMM5, EGLN2, NDUFA11, FPGT-TNNI3K, GABRQ, ATP1A3, STRADA, PRR22, RFPL1S, RPS15AP10, POMC, KDR, VSX2,
CLDN9, ZNF469, C1orf220, CCDC85A, ATP8B3, CLDN15, RASA4, KCNJ14, CYP27B1, EDA2R, SNORD100, FAM201A, DNASE1L2, ZC3HAV1L, HOXD4, GPR75, MMP23B, MYOM3, AOX1, KLHL30, LRRIQ4, CD36, FAM86B2, PHYHIP, SCRT1,
MAMDC2, TAL2, C10orf67, RNLS, CYP17A1, AVPR1A, P2RX2, GOLGA6B, ANPEP, LAT, ITGAM, TAT, FOXJ1, SBK2, SIRT4, PDSS1, FNDC5, TDRD6, FOXH1, VWA3A, ADAMTS13, ADAMTS20, PIWIL4, MPP3, ARRDC3
